# CPC014 HCC515 6H-BRD-U51951544-10.0

Organism: Homo sapiens
Source: Enrichr library LINCS L1000 Chem Pert
Set type: genes differentially expressed after treatment with a drug or compound
Resource: https://clue.io/

Up-regulated or higher (83):
- ASF1B (anti-silencing function 1B histone chaperone)
- RNPS1 (RNA binding protein with serine rich domain 1)
- APOE (apolipoprotein E)
- BMP3 (bone morphogenetic protein 3)
- PROM1 (prominin 1)
- PCLAF (PCNA clamp associated factor)
- LILRB3 (leukocyte immunoglobulin like receptor B3)
- CORT (cortistatin)
- IL22RA1 (interleukin 22 receptor subunit alpha 1)
- DNPH1 (2'-deoxynucleoside 5'-phosphate N-hydrolase 1)
- ITGB6 (integrin subunit beta 6)
- ACOX1 (acyl-CoA oxidase 1)
- ATXN2L (ataxin 2 like)
- NRP1 (neuropilin 1)
- ITGB5 (integrin subunit beta 5)
- ITPR2 (inositol 1,4,5-trisphosphate receptor type 2)
- DRD1 (dopamine receptor D1)
- PTPN22 (protein tyrosine phosphatase non-receptor type 22)
- PITPNM1 (phosphatidylinositol transfer protein membrane associated 1)
- PGRMC1 (progesterone receptor membrane component 1)
- CRTAP (cartilage associated protein)
- ITGA10 (integrin subunit alpha 10)
- CAPG (capping actin protein, gelsolin like)
- ING1 (inhibitor of growth family member 1)
- CD164 (CD164 molecule)
- FZD7 (frizzled class receptor 7)
- BCL6 (BCL6 transcription repressor)
- ZNF512B (zinc finger protein 512B)
- ARHGAP12 (Rho GTPase activating protein 12)
- LINC00472 (long independently transcribed non-coding RNA 472)
- IFT81 (intraflagellar transport 81)
- GH1 (growth hormone 1)
- CBLB (Cbl proto-oncogene B)
- ALOX5AP (arachidonate 5-lipoxygenase activating protein)
- NRF1 (nuclear respiratory factor 1)
- ASS1 (argininosuccinate synthase 1)
- PTPRC (protein tyrosine phosphatase receptor type C)
- CALCRL (calcitonin receptor like receptor)
- CARTPT (CART prepropeptide)
- KAZN (kazrin, periplakin interacting protein)
- ECEL1 (endothelin converting enzyme like 1)
- ZSCAN32 (zinc finger and SCAN domain containing 32)
- COTL1 (coactosin like F-actin binding protein 1)
- MAN2B1 (mannosidase alpha class 2B member 1)
- TCF12 (transcription factor 12)
- ATF7IP (activating transcription factor 7 interacting protein)
- TIMM44 (translocase of inner mitochondrial membrane 44)
- GCLC (glutamate-cysteine ligase catalytic subunit)
- ANGEL2 (angel homolog 2)
- ZNF132 (zinc finger protein 132)
- TDP2 (tyrosyl-DNA phosphodiesterase 2)
- GNG5 (G protein subunit gamma 5)
- POU5F1P4 (POU class 5 homeobox 1 pseudogene 4)
- DICER1 (dicer 1, ribonuclease III)
- AVEN (apoptosis and caspase activation inhibitor)
- CCNH (cyclin H)
- PDLIM4 (PDZ and LIM domain 4)
- B9D2 (B9 domain containing 2)
- TOX4 (TOX high mobility group box family member 4)
- CR2 (complement C3d receptor 2)
- ZKSCAN4 (zinc finger with KRAB and SCAN domains 4)
- SBSPON (somatomedin B and thrombospondin type 1 domain containing)
- COL4A3 (collagen type IV alpha 3 chain)
- CDK10 (cyclin dependent kinase 10)
- ANXA2P1 (annexin A2 pseudogene 1)
- TGFB2 (transforming growth factor beta 2)
- DGKE (diacylglycerol kinase epsilon)
- NOS2 (nitric oxide synthase 2)
- TCP10L3 (t-complex 10 like 3 (pseudogene))
- ITGB4 (integrin subunit beta 4)
- ANXA2P2 (annexin A2 pseudogene 2)
- IER3IP1 (immediate early response 3 interacting protein 1)
- AGER (advanced glycosylation end-product specific receptor)
- ETF1 (eukaryotic translation termination factor 1)
- AGRN (agrin)
- INF2 (inverted formin 2)
- BBIP1 (BBSome interacting protein 1)
- ENDOU (endonuclease, poly(U) specific)
- MSX1 (msh homeobox 1)
- GPATCH8 (G-patch domain containing 8)
- CDH6 (cadherin 6)
- FZD1 (frizzled class receptor 1)
- PHC1 (polyhomeotic homolog 1)

Down-regulated or lower (182):
JMJD6, CALU, CFLAR, SNHG20, CLDN11, AQP1, RPN1, DCAF8, KIF14, CLINT1, NR3C1, ANGPTL2, DHRS11, MNAT1, CREB1, FZD8, CTF1, CCR9, CUX2, ADCK2, DLEU1, ALX4, IGHM, SH3BP5, GIMAP5,
HSPH1, ABLIM1, CKB, DEPP1, EED, DNAJB12, CLDN9, CACNB1, ARIH2, IGF1R, SOS2, ADAMTS7, AGRP, SGCB, CEP170, ADCY10, GPATCH3, DOC2B, PHGDH, ASMTL-AS1, FAM149B1, CASP3, AKAP13, ERAP1, CD6,
HROB, CYLD, CRIM1, ASPHD1, COPZ2, FLT3LG, DNAL4, EIF2B1, BRF2, MELK, AQP4, CHRNG, CREBZF, GMPR2, HDGFL3, OXA1L, APOBEC3G, SFN, CCKBR, ARMC9, GALNS, ALX3, JMJD7, IPO13, USP1,
CCT6A, PHKB, LSM14A, CMAS, SYTL2, DEPDC5, GNAI3, ANKRD27, DMAC2L, ELAC1, GOLGA2, CBR3, CCN2, TMCO1, FOXC2, OXCT1, COPS7A, KLHL21, HOMER2, AMACR, HEMK1, AP3S2, PTPN21, CCNL1, ADH5,
TDRD3, ASMT, ARHGAP35, DAXX, MAP2K5, CSF3, CLDN7, CYP27B1, HDAC6, FLNB, DDX31, CTRL, HIF1AN, CDC37, ARSB, CCKAR, ARF1, ARL4D, ANKRD2, FOXG1, KIF5C, CYTH1, PTPRA, CA4, FUT7,
GFI1B, SMNDC1, CD84, DCLK2, LPGAT1, STAT5B, DENND1C, LIPA, PPP6R1, PPOX, NNT, ASB1, ARID4B, FLJ42627, HGF, IPO9, ATXN7L1, AUH, HFE, HLA-G, FKSG49, BAP1, BNIP3L, ZNF586, FLOT2,
GABRB2, ANXA5, GJC2, DENND5B, HAND2, ATG12, CREBL2, SLC35A1, EGFR, CYP3A43, HSD17B11, APBB2, ARG2, HLA-C, ARID5B, ZNF528, CREBBP, GK, NPRL3, PSME2, GPC4, EMC7, KDELR2, CHD8, PAGR1,
CCT8, BHLHE40, HR, AURKA, ARPC2, DNAJA3, KLHL26
